LJP006 HS578T 3H-mitoxantrone-1.11
Homo sapiens, Enrichr library LINCS L1000 Chem Pert

Set type: genes differentially expressed after treatment with a drug or compound
Resource: https://clue.io/

Up-regulated or higher (31):
- BCL2A1 (BCL2 related protein A1)
- CILP (cartilage intermediate layer protein)
- SYNE2 (spectrin repeat containing nuclear envelope protein 2)
- MMP9 (matrix metallopeptidase 9)
- MAOA (monoamine oxidase A)
- COL11A1 (collagen type XI alpha 1 chain)
- SLC1A1 (solute carrier family 1 member 1)
- HGF (hepatocyte growth factor)
- ADH1B (alcohol dehydrogenase 1B (class I), beta polypeptide)
- ADRB2 (adrenoceptor beta 2)
- PTPRM (protein tyrosine phosphatase receptor type M)
- TNFSF10 (TNF superfamily member 10)
- TNNC1 (troponin C1, slow skeletal and cardiac type)
- COQ8A (coenzyme Q8A)
- EPHX1 (epoxide hydrolase 1)
- IL18 (interleukin 18)
- TIMP3 (TIMP metallopeptidase inhibitor 3)
- ASAH1 (N-acylsphingosine amidohydrolase 1)
- EIF5A (eukaryotic translation initiation factor 5A)
- UCP2 (uncoupling protein 2)
- MDFIC (MyoD family inhibitor domain containing)
- CSF1R (colony stimulating factor 1 receptor)
- AOX1 (aldehyde oxidase 1)
- SERPINE2 (serpin family E member 2)
- C7 (complement C7)
- SCNN1A (sodium channel epithelial 1 subunit alpha)
- MAGEA3 (MAGE family member A3)
- ITM2A (integral membrane protein 2A)
- S100A9 (S100 calcium binding protein A9)
- GPX3 (glutathione peroxidase 3)
- SERPING1 (serpin family G member 1)

Down-regulated or lower (74):
TNFAIP2 CDCA4 SETD5 TNFAIP3 OXTR PLK2 ZFP36L2 NFKBIA AZGP1 LDLR WEE1 CEBPB NFIL3 IER3 ARL4C CDC25A HLA-B PPP1R15A IER5 DUSP5 FOSL1 HMOX1 TIPARP LAMA3 PHLDA1
SLC7A11 EDN1 FZD7 VGLL4 SPRY2 HOXA10 CCNA2 CCNF MAFF BHLHE40 GDF15 BTG1 MYC EPHA2 BRD3 GLIPR1 CHN1 EIF5 ARID5B MAT2A SMAD3 TSC22D2 XBP1 SRGN PHLDA2
PLPP3 PTX3 JMJD6 KLF4 ADM STC2 KLF9 HERPUD1 SYNJ2 MAP7 TFAP2A DDIT4 VEZF1 CXCL8 BEX1 AMD1 IRS2 SCGB1D2 MCL1 KLF6 DNAJB1 SOX9 JUN ELANE
